Organism: Homo sapiens
Source: Enrichr library LINCS L1000 Chem Pert
Set type: genes differentially expressed after treatment with a drug or compound
Resource: https://clue.io/

Up-regulated or higher (72):
- AAK1 (AP2 associated kinase 1)
- AASS (aminoadipate-semialdehyde synthase)
- ABCA4 (ATP binding cassette subfamily A member 4)
- ADAM17 (ADAM metallopeptidase domain 17)
- ADH5 (alcohol dehydrogenase 5 (class III), chi polypeptide)
- APC2 (APC regulator of Wnt signaling pathway 2)
- APMAP (adipocyte plasma membrane associated protein)
- ARHGAP19 (Rho GTPase activating protein 19)
- ARSL (arylsulfatase L)
- ASIC2 (acid sensing ion channel subunit 2)
- ASMTL (acetylserotonin O-methyltransferase like)
- BBS4 (Bardet-Biedl syndrome 4)
- BIRC2 (baculoviral IAP repeat containing 2)
- BTBD3 (BTB domain containing 3)
- C5 (complement C5)
- CAST (calpastatin)
- CCDC81 (coiled-coil domain containing 81)
- CCND2 (cyclin D2)
- CD300A (CD300a molecule)
- CD58 (CD58 molecule)
- CDC42EP1 (CDC42 effector protein 1)
- CENPS (centromere protein S)
- CEP104 (centrosomal protein 104)
- CEP72 (centrosomal protein 72)
- CETN1 (centrin 1)
- CLCN3 (Cl-/H+ antiporter 3)
- COL4A1 (collagen type IV alpha 1 chain)
- COPZ1 (coat protein complex I subunit zeta 1)
- CORIN (corin, serine peptidase)
- CPNE6 (copine 6)
- CTF1 (cardiotrophin 1)
- CXCR4 (C-X-C motif chemokine receptor 4)
- DCK (deoxycytidine kinase)
- DGCR6L (DiGeorge syndrome critical region gene 6 like)
- DNTTIP2 (deoxynucleotidyltransferase terminal interacting protein 2)
- EIF3M (eukaryotic translation initiation factor 3 subunit M)
- EIF4B (eukaryotic translation initiation factor 4B)
- ERAL1 (Era like 12S mitochondrial rRNA chaperone 1)
- ESR1 (estrogen receptor 1)
- FKBP15 (FKBP prolyl isomerase family member 15)
- FLJ42627 (uncharacterized LOC645644)
- FPGS (folylpolyglutamate synthase)
- GABBR2 (gamma-aminobutyric acid type B receptor subunit 2)
- GATA2 (GATA binding protein 2)
- GRN (granulin precursor)
- GTF2H3 (general transcription factor IIH subunit 3)
- GUF1 (GTP binding elongation factor GUF1)
- H2BC8 (H2B clustered histone 8)
- HTR3A (5-hydroxytryptamine receptor 3A)
- IDH2 (isocitrate dehydrogenase (NADP(+)) 2)
- JMJD7 (jumonji domain containing 7)
- JPT2 (Jupiter microtubule associated homolog 2)
- MBNL2 (muscleblind like splicing regulator 2)
- MIF (macrophage migration inhibitory factor)
- NKAPD1 (NKAP domain containing 1)
- PARP2 (poly(ADP-ribose) polymerase 2)
- PPP1R7 (protein phosphatase 1 regulatory subunit 7)
- RAP1GAP (RAP1 GTPase activating protein)
- RB1 (RB transcriptional corepressor 1)
- SINHCAF (SIN3-HDAC complex associated factor)
- SIRT3 (sirtuin 3)
- SLC27A3 (solute carrier family 27 member 3)
- TCP11L1 (t-complex 11 like 1)
- TLCD3A (TLC domain containing 3A)
- TM9SF3 (transmembrane 9 superfamily member 3)
- TMCO1 (transmembrane and coiled-coil domains 1)
- WASHC3 (WASH complex subunit 3)
- XK (X-linked Kx blood group antigen, Kell and VPS13A binding protein)
- ZC3H7B (zinc finger CCCH-type containing 7B)
- ZNF813 (zinc finger protein 813)
- ZSCAN5A (zinc finger and SCAN domain containing 5A)
- ZSWIM1 (zinc finger SWIM-type containing 1)

Down-regulated or lower (32):
CDH4, ITM2B, TERF2IP, NPAS1, AOX1, PPIA, NR0B1, SYNRG, DYNC2LI1, HRH3, ACTL7A, TERT, CPOX, AGK, NALF2, AGRN, ALOX5AP, ATXN7L1, RTN2, CPNE6, DDR1, CYP4B1, FZD7, OR10J1, MAP3K4,
FN1, NTRK2, TG, ABCE1, PPP6R1, PHC1, EGFR

Set: CPC012 HA1E 6H-BRD-K72264770-10.0
